Organism: Homo sapiens
Source: Harmonizome dataset LINCS L1000 CMAP CRISPR Knockout Consensus Signatures
Set type: gene perturbation
Association: gene-gene associations by differential expression of gene A following perturbation of gene B
Measurement: gene expression by L1000 assay

Increased expression (250):
CXCL8, S100P, FABP4, TCN1, S100A9, PROM1, S100A8, SGK1, XIC, TFF1, IFI27, MAP7, AKAP8, F2RL1, CRYAB, S100A7, KRT23, NFATC3, KRT19, CD59, CSTA, S100A12, SPRR3, SLC2A10, ATP6V1D,
TSPAN1, SLC1A1, RGCC, LCN2, ISG15, LYZ, CLCA4, METRN, GOLGA8A, KRT13, TPPP3, IL1RN, SERPINB2, FHL1, SCGB2A2, PSCA, FXYD3, CLDN7, CD55, CXCL5, MFAP5, ATF3, CXCL1, LY6D, LXN,
TACSTD2, GREM1, MAP1LC3B, HSPB8, IL1B, MYBPC1, CD36, SCGB2A1, TCIM, S100A10, TNFAIP3, SPRR1A, RARRES1, MAL, ISG20, WIPI1, CRISP3, GOLT1B, PEG3, ACTA2, LTF, DKK1, FABP5, FGF13, GYPC,
ANXA1, STATH, TPD52L1, SERPINB1, GABRP, YPEL5, ANXA3, HS3ST1, TSPAN13, TNNC1, PAN2, GSTA1, DSG3, ARPC3, PDE4B, ELANE, CA2, CCNA1, RHCG, HSBP1, HOXC6, SPRR1B, ACTA1, SLPI, PHYH,
DNAJB9, HBB, PIGP, PRDX2, ABLIM1, MB, KDELR3, CDH3, CCNG1, SNAP23, STX7, GCH1, SERPINB5, RASSF2, CRABP2, CXCL6, MPO, LOX, TPM4, CRK, CSRP3, HOPX, FOXC1, SLC38A2, GUCY2C,
POLDIP2, LY96, SPRR2B, EMX2, PIP, GABARAPL2, ALDH1A1, KRT7, B2M, SH3YL1, NDUFB5, TMEM243, CDS1, DCN, ABCA8, LMO2, PPP1R15A, NMRK1, FBLN5, CREM, CXCL12, AKAP12, SMPX, SLC31A2, CDKN1A,
KLF6, UPK1B, RAB11FIP1, FBN1, SLC16A6, DAXX, SIK1, MYOZ2, KLK10, RPL36AL, OPTN, TENT5A, MRPS33, CLDND1, FOLR1, ATP6V1G1, COX4I1, CLEC2B, TSPAN6, KRT6A, ARF4, RRAGD, ADM, PI3, HBEGF,
GATA6, LAMA2, ARL6IP5, PERP, EDN3, IL6, SKAP2, NR4A2, COX7A1, CEACAM6, INHBA, ARL1, SLN, MARCKS, MSRB2, PTPRM, IGFBP2, TMPRSS4, ADAMTS1, SP100, RASGRP1, ZNF277, BAALC, ADAMTS5, MICB,
ID2, MAFF, DSC2, AKR1B10, MYL2, FILIP1L, S100A14, IL1R2, TEX10, ANXA2P2, IFIT1, EIF2S3, ZNHIT1, TMEM47, MOB4, IKBKE, F5, ETFA, TAC1, SNCA, CLTB, C3orf52, RSL24D1, KLHL41, EEF1A2,
MGAT4A, ZDHHC11, SLC4A4, NEK7, MCL1, MCTS1, TSC22D1, DRC9, B4GALT4, CD14, MAN1A1, CSRP2, BCL2A1, RFTN1, WSB2, PODXL, VCPKMT, CANX, MIR22HG, ESRP1, CYBA, HPGD, ACTN2, ALDH1A3, ASS1

Decreased expression (250):
RPS4Y1 EIF1AY RRAGA KDM5D CTNND1 SLIT2 VEGFA SIRT3 TGFB3 CDC20 A2M SPRED2 PGGHG JAG2 NEFH STEAP3 KANK2 CHKB USP7 RAPSN SLC37A4 NAV2 SSBP2 TNS3 SERPINA1
TLE1 IGFBP5 FADS1 JCHAIN CD320 ID1 SLC29A1 EMP3 XPO7 RERE HMGB3 EHD2 IGFBP1 PRKDC PLCB3 UBR4 ENO2 MATN2 SYBU EPHB2 NOTCH1 CCNF STAT3 TNC MLLT3
EML3 AGRN RXRA MAOA MBD1 PTBP1 CAAP1 SCUBE2 HNRNPD TCF3 AHNAK2 ST6GAL1 SMARCA4 NOTCH2 PLAA PDGFC LEF1 RRBP1 IPO13 WNT5B AXL FKBP9 NPY1R INTS1 DEGS1
CDC25B HMGCS1 LRRC15 TMEM158 LRP4 PAK1IP1 PLPP3 ZNF589 SFTPB ELN CYTH1 LRP8 SLC7A8 CUX2 LMNA COLEC12 KDM1A COL9A2 VCL PRKCA BAHCC1 KHSRP WDR7 CD44 NELL2
RNF43 SFTPA2 SIDT2 ARHGEF18 JPT2 NCOR2 LMNB2 RCL1 ZNF217 GLDC FOCAD CRYBG1 CD38 MDC1 BCAT2 TRIB2 GTF3C1 TADA2A PTP4A3 CTNNAL1 SAMSN1 THOC6 ZBTB16 CASP10 SKIC2
SDC3 ASAP3 NID1 BRCA1 CIT GRAMD4 CYP1B1 NUCKS1 PDE4A PNPLA6 NSD2 SLC20A1 CPM HNRNPM TSPAN4 CPB1 DHCR24 TXLNA ZNF532 NANOG ABCC3 TMEM164 NFIC HNRNPU MZB1
DEPP1 ARID1A OLFM4 PYGB FGG CTSZ ACADVL MED16 L1TD1 ADCY1 PCP4 DPYD PLEC FASN DYNLL1 NUMA1 MICAL1 CLIP3 RTN1 ICAM2 TIMM22 PFN1 SORD PLIN2 ABCB6
PTK2B PLD3 REC8 CD9 NR2F1 KIAA0930 RIMS3 ZBTB18 IPO9 TBCD SAFB2 ARAF EPHX1 FBLN1 SNRNP70 NEO1 ODC1 FUS AP2A2 DNAJA3 HMGB1 ACACA DDX3Y ATP9B TTI1
TNFSF13B MAZ SGSM2 SLC75A1 PRUNE2 PIP5K1C LRFN4 SAFB KIF18B CHST2 IGLL1 GCLC FOXM1 TBC1D16 PMEL BGN ITGA8 USP9Y CALCA AMPH ATG4B CIC ELOVL5 CPSF1 DVL1
EPHX2 HELLS IL7R TGFB1I1 PRRC2A MET IDO1 ALOX15B TXNDC9 PBX3 TUBB2B SMTN ALDH3A2 ZZEF1 ALDH4A1 HUWE1 CHI3L1 CRLF1 AKR1C1 HCFC1 ZC3H4 GSDME SOX13 UNC13B SNRPA

Gene set: MYEOV
myeloma overexpressed.  (NCBI Entrez Gene Database, 26579)
Link: https://ncbi.nlm.nih.gov/gene/26579
